# 14d EE

Organism: Rattus norvegicus
Source: Enrichr library TG GATES 2020
Set type: genes differentially expressed in rat or human cells and tissues after a compound
Resource: https://toxico.nibiohn.go.jp/english/

Genes (1188):
2610008E11Rikl, Aadac, Aass, Abcb1a, Abcc3, Abcc6, Abcc9, Abcg5, Abcg8, Abhd1, Ablim3, Acaa2, Acaca, Acacb, Acat1, Dap, Acd, Acer3, Aco1, Acot2, Acot3, Acot9, Acsl4, Acsl5, Acsm2,
Acsm5, Actn4, Actr1b, Acyp1, Adam11, Adam8, Adam9, Adamts5, Adamts7, Adamts9, Adcy6, Adgre5, Adh4, Adipor1, Adipor2, Adora2b, Adprm, Afm, Afmid, Afp, Agfg1, Agmo, Agpat3, Agtpbp1, Aifm2,
Aig1, Ajuba, Ak4, Akap12, Akap13, Akr1b15, Akr1b7, Akr1c14, Akr1c3, Akr1c3l1, Akr7a3, Alas2, Aldh1a7, Aldh1b1, Aldh1l2, Aldh5a1, Aldoa, Amacr, AMD2, Angptl6, Ankh, Anks4b, Ano7, Anpep, Anxa2,
Anxa4, Anxa5, Anxa7, Ap2a2, Apcs, Apip, Aplnr, Apmap, Apoa4, Apol9a, Apon, Apool, App, Appl1, Appl2, Aprt, Aqp7, Arfgap3, Arhgap18, Arhgef28, Arhgef3, Arln, Armc10, Arpp19, Arrdc2,
Arrdc3, Arsa, Art1, Asah1, Asap2, Asb1, Ascl1, Asl, Aspa, Aspg, Asxl1, Atf3, Atoh8, Atp1a1, Atp1b1, Atp2b2, Atp6ap1, Atp8b1, Atrn, Atxn1l, Awat1, Axin2, B4galt1, B4galt5, Baat,
Baiap2l1, Bbln, Bckdk, Bcl2l10, Bcl3, Bcs1l, Bdh1, Bdh2, Bdp1, Bicd2, Birc2, Bkgd, Bmf, Bmp5, Bmp8a, Bmpr2, Bnip3, Borcs8, Bpgm, Bri3, Bzw1, C10h17orf58, C10h5orf15, C11h21orf91, C1galt1c1,
C1qbp, C1rl, C1S1, C20h6orf136, C2cd2, C2h4orf46, C4bpa, C4bpb, C8h15orf61, Ca2, Ca3, Cabcoco1, Cadps2, Camk2n1, Cant1, Capg, Capn1, Capn10, Capns1, Caprin1, Caprin2, Card10, Casp3, Casp4, Cavin3,
Cc2d1b, Ccdc68, Ccdc77, Ccdc80, Ccl24, Ccm2, Ccnb1, Ccnf, Ccng1, Cct2, Cct4, Cct5, Cd302, Cd320, Cd47, Cdadc1, Cdc25b, Cdc42ep2, Cdc42se1, Cdc50b, Cdh17, Cdk18, Cdkn2c, Ceacam1, Cela1,
Cep44, Cerk, Cers6, Ces1c, Ces1d, Cgref1, Cgrrf1, Chac1, Chchd6, Chd1l, Chdh, Chmp4c, Chpt1, Ciao2b, Cib2, Cidea, Cimap1b, Cited2, Cited4, Ciz1, Clasp1, Clasp2, Clcn6, Cldn25, Clu,
Cnksr3, Cnn3, Col14a1, Col18a1, Commd2, Comp, Copz2, Coq5, Coro1c, Cpd, Cpox, Cpq, Crem, Cryab, Crybg2, Cryl1, Csad, Csrp1, Csrp2, Cst3, Cstf3, Ctdspl, Ctps1, Ctr9, Ctsd,
Ctsz, Cttnbp2nl, Cux2, Cxadr, Cxcl12, Cyb5b, Cyb5r3, Cyp17a1, Cyp1a2, Cyp26b1, Cyp2a1, Cyp2a2, Cyp2c13, Cyp2d3, Cyp2d4, Cyp2t1, Cyp3a18, Cyp3a2, Cyp4a1, Cyp4a3, Cyp4f1, Cyp4f4, Cyp4f6, Cyp51, Cyp7a1,
Cyp8b1, Cystm1, Dab1, Dact2, Dapk1, Ddc, Ddhd2, Ddx21, Decr2, Def8, Dennd2a, Deptor, Desi1, Dgkd, Dglucy, Dhrs3, Dhrs7, Dhx58, Dimt1, Dipk1a, Dixdc1, Dlgap1, Dlst, Dnajc3, Dnal1,
Dock7, Dop1b, Dpy19l3, Dsc2, DSG1A, Dtx3l, Dtx4, Dus1l, Dusp22, Dusp6, Dyrk2, E2f5, Echdc1, Echdc3, Ect2, Eed, Eef1akmt2, Eef1b2, Eef1d, Eef1e1, Eef1g, Eef2, Efna5, Egr1, Eid2,
Eif2a, Eif2ak3, Eif3a, Eif3d, Eif3f, Eif3g, Eif3i, Eif3k, Eif3m, Eif4b, Eif4ebp1, Eif4ebp2, Elapor1, Elovl1, Elovl5, Elovl6, Emc9, Eml4, Enc1, Enpp2, Entpd4, Epb41l1, Ephx1, Erp44, Esm1,
Esrp1, Ets2, Ext1, Extl1, Faap20, Fabp2, Fabp7, Fads1, Fads2, Fahd1, Fam110a, Fam114a1, Fam13a, Fam89a, Fasn, Fbxl17l1, Fbxo30, Fbxo33, Fbxo46, Fdx2, Fech, Fem1b, Fga, Fgd5, Fgf21,
Fgfr3, Fgl1, Fgr, Fkbp4, Fkbp8, Flcn, Flvcr2, Fmo1, Fmo5, Fntb, Foxh1, Foxp1, Fpgs, Frmpd4, Fsd1l, Fubp3, G0s2, G3bp1, Gabarapl1, Gabbr1, Gabpb1, Gadd45g, Galk1, Gars1, Gart,
Gas5, Gas6, Gata6, Gbp7, Gcc2, Gclm, Gde1, Gdf15, Gfra1, Gga2, Ggact, Ggct, Ggnbp2, Ghrl, Gjb2, Gjd3, Gldc, Gls2, Glt1d1, Glyatl2, Glyctk, GM11808, GM20498, Gnai3, Gnb5,
Gng12, Gnmt, Got1, Gpam, Gpat4, Gpatch4, Gpc4, Gpnmb, Gpr137b, Gpr141, Gpr155, Gprc5c, Gpt2, Gramd2b, Grb7, Grem2, Grtp1, Gsap, Gss, Gstk1, Gsta3, Gstm3, Gstm7, Gstp3, Gstt3,
Gstz1, Gucy1b2, Gulo, Gys2, H2al2l, H6pd, Hacl1, Hamp, Hao1, Hao2, Hbb-b1, Hdac2, Hddc3, Helz2, Hexb, Hexim1, Hey1, Hmgcs1, Hmgn2, Hmgn3, Hnrnpu, Hprt1, Hsd17b10, Hsd17b12, Hsd3b7,
Hsdl2, Hyal3, Iars1, Id1, Id2, Idh2, Idi1, Ifgga2l1, Ifi35, Ifi44, Ifih1, Ifit2, Ifitm3, Ifngr2, Ift25, IGF1SL2, Igf2bp3, Igfals, Igfbp1, Igfbp2, Igfbp3, Igtp, Ihh, Il13ra2, Il18bp,
Il1a, Il1rap, Il33, Il3ra, Impa2, Impdh2, Inhba, Inhbc, Inhbe, Inpp4a, Ints6l, Ipo4, Ipo5, Ipo7, Irag1, Irf6, Irf9, Isyna1, Itga6, Itgb1, Itpk1, Itpr2, Ivd, Jam2, Jcad,
Jun, Elk3, Kcnj15, Kctd11, Kdelr3, Kdm5c, Kiaa0040, Kif21a, Kifc3, Klf11, Klf12, Klf4, Klf6, Klhdc7a, Klhl12, Klhl24, Klk1c9, Kmo, Kng2, Kpna3, Krcc1, Krt18, Ksr1, Kyat3, L3mbtl3,
Lama3, Lama5, Lamc1, Lamp1, Lcmt1, Lcn2, Ldaf1, Ldb2, Ldha, Ldhd, Ldlr, Lepr, Lgals3, Lgals3bp, Lgals9, Lifr, Limk2, Lin7a, Lipc, Lmcd1, Lmnb1, LOC100909675, LOC100909739, LOC100912002, LOC100912041,
LOC100912167, LOC100912188, LOC102546784, LOC102546992, LOC102549203, LOC102549726, LOC102550246, LOC102550824, LOC102554026, LOC501038, Lonp2, Lox, Loxl2, Lrat, Lratd2, Lrp1, Lrp11, Lrp3, Lrtm2, Ltbp1, Lurap1l, Ly6al, Lypd1, Lysmd2, Lyst,
Macir, Maf1, Mafk, Man1a1, Man1b1, Man2b1, Map1lc3a, Map2k6, Map3k20, Map4k4, Map7d1, Mars1, Mat2b, Mbl1, Mboat2, Mbtps1, Mbtps2, Mcee, Mcf2l, Mcm10, Mcpt1, Me1, Mecr, Med12, Med9,
Mef2c, Meis2, Mest, Mfn1, Mfsd2a, Mgat4b, Mgll, Mgmt, Mgst2, Mgst3, Micu3, Mims2, Mindy2, Mindy3, Mknk2, Mlec, Mlxipl, Mmaa, Mmd2, Mme, Mmp15, Mmp2, Mnat1, Mpeg1, Mphosph8,
Mpzl1, Mreg, Mrpl9, Msi2, Msmo1, Mt2, Mterf2, Mtmr12, Mturn, Mup4l1, MUP8, Mvk, Mvp, Mx2, Myadm, Myc, Myh7b, Dtnb, Mylk, Myo18a, Myo1c, Myorg, Nabp1, Naca, Nadk2,
Nagk, Nap1l1, Nat8, Nat8f4, Ncald, Ncdn, Ncln, Nectin2, Nectin3, Nedd4l, Cdk8, Nek6, Net1, Neurl3, Nfe2, Nfe2l2, Nfia, Nfib, Nfkbia, Nfx1, Nherf1, Nhsl3, Nim1k, Nol3, Nol8,
Nop2, Nop53, Nox4, Npdc1, Nr1h4, Nr2c1, Nrbp2, Nrdc, Nrep, Nsa2, Nsun2, Nt5e, Nucb1, Nucleolin, NUDT10, Nudt4, Nupr1, Nxn, Oas1a, Obp3, Ociad2, Ocln, Ogt, Olr59, Orai1,
Omd, Orm1, Osbpl8, Ostn, Otud1, Oxsm, P2ry1, Pabpc1, Pabpc1l2a, Pabpc4, Pabpn1, Pafah1b3, Pah, Pak1, Pals2, Papss2, Paqr7, Paqr9, Parm1, Parp12, Parp4, Pcbp2, Pcbp4, Pcgf1, Pcsk6, Pctp,
Pcyox1, Pdcd4, Pdcl3, Pde3b, Pde7a, Pdgfrb, Pdk1, Pdk4, Pdlim5, Pdzrn3, Pelo, Pepd, Per2, Perp, Pgpep1, Phf20, Phlda3, Phtf1, Pigl, Pigx, Pigy, Pik3c2g, Pim3, Pip4p2, Pkp2,
Pla2g12a, Pla2g15, Pla2g2a, Pla2g6, Plaat3, Plce1, Pld1, Plec, Plekha6, Plekhb1, Plin3, Plpp6, Plppr3, Pm20d2, Pmepa1, Pmm1, Pnisr, Pnkp, Pnp, Pnpla3, Polr1b, Polr1c, Polr1d, Polr2m, Polr3g,
Pomgnt1, Pon1, Poteml2, Ppan, Ppif, Ppm1k, Ppp1r12a, Ppp2r1b, Ppp2r2b, Ppp2r2d, Ppp2r5e, Prep, Prickle2, Prkag2, Prkar2a, Prkch, Prlr, Prmt2ip, Prmt7, Prodh1, Proser2, Prpsap1, Prss32, Prxl2a, Psmb8,
Psmb9, Psmg2, Psmg4, Pter, Ptgis, Ptn, Ptp4a3, Ptprd, Ptprs, Pus1, Pus7l, Pvalb, Pxmp4, Qars1, R3hdm2, Rab12, Rab30, Rab3d, Rab7a, Rabggtb, Ralgapa1, Rarb, Rarres2, Rars2, Rasgef1b,
Rassf3, Rassf8, Rb1, Rb1cc1, Rbbp8, Rbfa, Rbm39, Rbm5, Rbp7, Rcan1, Rcan2, Rcbtb2, Rcl1, Rcor3, Rdh5, Rec114, Reep3, Reep5, Reep6, Reps2, Retreg1, Rgs17, Rgs3, Rhebl1, Rhoc,
Rhpn2, Rnd1, Rnf138, Rnf14, Rnf144a, Rnf217, Rnf41, Rnf6, Rnls, Rnpepl1, Rpl12, Rpl13a, Rpl14, Rpl18, Rpl18a, Rpl22, Rpl23, Rpl23a, Rpl27a, RPL31-PS25, Rpl34, Rpl35, Rpl39l1, Rpl4, Rpl6,
Rpl7, Rplp0, Rps24, Rps3, RPS3A1, Rps5, Rps8, Rsad2, RT1-Ba, RT1-CE1, RT1-S3, RT1-T24-4, Rtn4, Rtn4rl1, Rtn4rl2, Rtp3, Rwdd3, Rybp, S100a10, S100g, S1pr1, Sall1, Samd4b, Sars1, Sash1,
Sbspon, Scarb1, Scd, Scn1b, Sdc2, Sdr42e1, Sec14l2, Sec31a, Secisbp2l, Selenow, Serpina6, Serpina7, Serpinb6a, Sesn1, Sesn2, Sestd1, Setd4, Sez6, Sfxn5, Sgcb, Sh3bgr, Sh3d19, Sh3glb1, Shank3, Siae,
Sigirr, Sik2, Simc1, Skil, Slc10a1, Slc10a2, Slc13a3, Slc13a4, Slc16a1, Slc17a1, Slc17a2, Slc20a1, Slc22a1, Slc22a17, Slc22a23, Slc22a25, Slc22a30, Slc22a5, Slc22a7, Slc22a8, Slc25a13, Slc25a17, Slc25a45, Slc25a48, Slc26a1,
Slc29a1, Slc30a10, Slc35d2, Slc38a3, Slc3a1, Ca1, Slc43a1, Slc44a1, Slc46a1, Slc48a1, Slc4a1, Slc4a4, Slc5a1, Slc66a3, Slc6a12, Slc6a13, Slc6a6, Slc6a9, Slc7a7, Slco1a1, Slco1a4, Slco1b2, Slco2a1, Smarca4, Smim14,
Smpd3, Smyd2, Snap29, Snapc3, Sncaip, Snrpd3, Snx11, Snx33, Sorbs3, Xdh, Sorl1, Sowahc, Sox17, Sox18, Spa17, Spata2L, Spg7, Spice1, Spidr, Spin2b, Spin4, Spink1, Spns2, Spry2, Spryd7,
Spsb4, Sptan1, Sqle, Srd5a3, Sri, Srsf1, Ssx2ip, St3gal1, St6gal1, St6galnac4, St8sia1, St8sia3, Stac3, Stard13, Stat2, Stat3, Stat5a, Stat5b, Stau2, Stc2, Steap3, Stk16, Stx18, Sult1a1, Sult1c3,
Sult1e1, Dst, Sult2a6, Synj2, Synpo, Taf4b, Tax1bp3, Tbc1d14, Tbc1d16, Tbcel, Tbl1xr1, Tbrg4, Tcf19, Tcf7l1, Tcf7l2, TCPM1, Tdp2, Tef, Tent4a, Tent5a, Tfrc, Tgm2, Them4, Them7, Thoc2,
Thumpd1, Tirap, Tlcd1, Tlcd4, Tm7sf3, Tmbim7, Tmem106b, Tmem11, Tmem131, Tmem132e, Tmem144, Tmem158, Tmem164, Tmem184c, Tmem37, Tmem41a, Tmem50b, Tmem64, Tmem86a, Tmem98, Tmod1, Tmx4, Tnfrsf11b, Tnfrsf12a, Tnfrsf1b,
Tnfrsf9, Tnfsf13, Tnk2, Tollip, Tom1l2, Tomm70, Tomt, Tor1b, Tox3, Tp53inp2, Tp53rka, Tpcn2, Tpm3, Tpmt, Traf4, Traf6, Trafd1, Trak2, Trappc6b, Trim2, Trim24, Trim36, Trio, Trip11, Trip6,
Trmt10b, Tsc22d1, Tspan33, Tspyl4, Tstd1, Ttc36, Ttc39b, Ttll7, Ttpal, Txndc12, Ube2l6, Ubtd2, Uck2, Ugcg, Ugt2a1, Ugt2b34l1, Umps, Unc5b, Use1, Usp18, Usp2, Utp6, Vangl1, Vbp1, Vegfa,
Veph1, Vps13b, Vps26b, Vps37b, Wdfy1, Wdr91, Wfdc21, Wnk1, Wnt4, Wsb1, Wwc3, Xbp1, Xiap, Xpo4, Xrcc1, Ybx3, Yeats4, Ypel2, Ypel3, Ywhah, Zbtb35, Zdhhc17, Zdhhc2, Zdhhc23, Zfas1,
Zfp639, Zfp655, Zfp697, Zfp703, Zfyve9, Zkscan1, ZMIZ1OS1, Zmiz2, Zpr1, Zranb3, Zscan26, Zscan5b
